Organism: Homo sapiens
Source: Harmonizome dataset DeepCoverMOA Drug Mechanisms of Action
Set type: drug perturbation
Association: gene-small molecule associations by differential expression of gene following small molecule perturbation
Measurement: protein expression by mass spectrometry

High expression (99):
JAK3, FGA, TMEM59, FN1, APOB, NDFIP1, LAPTM4A, PAH, ITM2B, ITM2C, LRP10, PDCD4, ABCA3, NBR1, NDFIP2, DEPTOR, APOE, NR4A2, PSAP, NR1D2, GINM1, TNFRSF21, RNF149, APLP2, FGFBP1,
TSPAN3, DAP, HYLS1, ABTB1, NCKAP1L, RNF167, NR4A1, GRN, TMEM248, ERBB3, SLC49A4, CRIM1, SLC43A2, SERPINE1, IFNGR1, TAX1BP1, APP, PBXIP1, COQ8A, MFGE8, PCMTD1, RNF130, PCMTD2, AHNAK2, TM7SF2,
IL13RA1, FGB, F2RL1, SYNPO, PABIR2, C4BPA, PTPRS, FBXL20, TNFRSF10B, CLDND1, RNF13, TMEM185B, MPZL2, SDHAF4, C7, PAM, SERINC5, CD63, INPP5J, GJB3, SERINC3, SYTL1, RBL2, LRP11, FGFR4,
TMT1A, DHRS2, H6PD, ALDH3B1, SEMA3C, SPPL2B, NEO1, MAP1LC3B2, SQSTM1, ADGRG6, ACVR1B, SLC6A17, TRIM2, SERINC1, DDR1, TCEA2, WNT16, ITPRIPL2, FDFT1, MSRB2, TNFSF9, CYP24A1, ABCC2, IRS2

Low expression (99):
CDC20, VDR, HIF1A, CCNB1, AEN, BUB1, UBE2S, NFE2L3, DONSON, SACK1D, PLK1, GAS2L3, SGO2, RRM2, TOP2A, CLSPN, SMTN, KIF20B, STC2, GMNN, SESN2, CCNA2, C5orf34, DLGAP5, KNSTRN,
PTTG1, SESN1, BUB1B, TYMS, CCNB2, AURKA, PCLAF, STK17B, CDCA2, ANLN, AMD1, PABPC1, SYTL3, TPX2, SHCBP1, TIMM8B, CCDC138, AAGAB, HMMR, KIF11, KIF2C, PRELID3B, DEPDC1B, CENPE, EXO1,
MRFAP1, TSR2, ARHGAP19, RGS3, ESPL1, KPNA2, KIF18A, CDC6, PBK, TROAP, NET1, ARHGAP11A, SASS6, DIAPH3, RAD54B, ZRANB1, SPAG5, PHLDB3, MKLN1, PRELID1, GTSE1, WDR76, KIF22, BLM, MAGEA12,
AURKB, UCK2, ASPM, DNAJC24, SPDL1, KNL1, TK1, KIF18B, KIF20A, TRAF5, ZUP1, PIMREG, ECT2, TTK, PSRC1, DEPDC7, MCM10, TACC3, RAD54L, NABP1, PCTP, RAD51, PRR11, ARHGEF26

Gene set: Pictilisib
Link: https://pubchem.ncbi.nlm.nih.gov/compound/17755052
